# Ouabain (Octahydrate)_BT-474

Organism: Homo sapiens
Source: Harmonizome dataset Tahoe Therapeutics Tahoe 100M Perturbation Atlas
Set type: drug perturbation
Association: gene-drug perturbation associations by differential expression of gene following drug perturbation
Measurement: gene expression by RNA-seq

Ouabain (Octahydrate) perturbation in BT-474 cell line (Tahoe Therapeutics)

Increased expression (100):
- HMGCS1 (3-hydroxy-3-methylglutaryl-CoA synthase 1)
- CXCL8 (C-X-C motif chemokine ligand 8)
- MCL1 (MCL1 apoptosis regulator, BCL2 family member)
- CCNL1 (cyclin L1)
- RAB22A (RAB22A, member RAS oncogene family)
- ZFAND3 (zinc finger AN1-type containing 3)
- RPS6KA3 (ribosomal protein S6 kinase A3)
- LUC7L3 (LUC7 like 3 pre-mRNA splicing factor)
- ELOVL5 (ELOVL fatty acid elongase 5)
- SMAD3 (SMAD family member 3)
- VMP1 (vacuole membrane protein 1)
- TAOK3 (TAO kinase 3)
- ACSS2 (acyl-CoA synthetase short chain family member 2)
- ABTB2 (ankyrin repeat and BTB domain containing 2)
- MYO10 (myosin X)
- WWC2 (WW and C2 domain containing 2)
- WWC1 (WW and C2 domain containing 1)
- ARIH1 (ariadne RBR E3 ubiquitin protein ligase 1)
- SOD2 (superoxide dismutase 2)
- PPME1 (protein phosphatase methylesterase 1)
- LOC102724023 (glutamine amidotransferase class 1 domain containing 3B)
- USP9X (ubiquitin specific peptidase 9 X-linked)
- ETNK1 (ethanolamine kinase 1)
- SGMS2 (sphingomyelin synthase 2)
- UBAP1 (ubiquitin associated protein 1)
- KPNA4 (karyopherin subunit alpha 4)
- ATP13A3 (ATPase 13A3)
- CD55 (CD55 molecule (Cromer blood group))
- VIPR2 (vasoactive intestinal peptide receptor 2)
- PHLDB2 (pleckstrin homology like domain family B member 2)
- DYRK1A (dual specificity tyrosine phosphorylation regulated kinase 1A)
- ATF3 (activating transcription factor 3)
- NFAT5 (nuclear factor of activated T cells 5)
- SLMAP (sarcolemma associated protein)
- NPTN (neuroplastin)
- FDPS (farnesyl diphosphate synthase)
- EXT1 (exostosin glycosyltransferase 1)
- TNFAIP3 (TNF alpha induced protein 3)
- WDR26 (WD repeat domain 26)
- RICTOR (RPTOR independent companion of MTOR complex 2)
- EGR1 (early growth response 1)
- SEMA3C (semaphorin 3C)
- PPP1R15A (protein phosphatase 1 regulatory subunit 15A)
- LATS2 (large tumor suppressor kinase 2)
- LIFR (LIF receptor subunit alpha)
- PDLIM5 (PDZ and LIM domain 5)
- ESYT2 (extended synaptotagmin 2)
- KDM6A (lysine demethylase 6A)
- TRA2B (transformer 2 beta homolog)
- CRY1 (cryptochrome circadian regulator 1)
- OGT (O-linked N-acetylglucosamine (GlcNAc) transferase)
- CD83 (CD83 molecule)
- MKLN1 (muskelin 1)
- ZBTB10 (zinc finger and BTB domain containing 10)
- PPP6R3 (protein phosphatase 6 regulatory subunit 3)
- OSBPL9 (oxysterol binding protein like 9)
- EZR (ezrin)
- BIRC3 (baculoviral IAP repeat containing 3)
- CADM1 (cell adhesion molecule 1)
- AMN1 (antagonist of mitotic exit network 1 homolog)
- LEMD3 (LEM domain containing 3)
- DAPP1 (dual adaptor of phosphotyrosine and 3-phosphoinositides 1)
- YTHDC1 (YTH N6-methyladenosine RNA binding protein C1)
- MNAT1 (MNAT1 component of CDK activating kinase)
- GBP2 (guanylate binding protein 2)
- CEP95 (centrosomal protein 95)
- TIPARP (TCDD inducible poly(ADP-ribose) polymerase)
- LRRC8B (leucine rich repeat containing 8 VRAC subunit B)
- TOM1L1 (target of myb1 like 1 membrane trafficking protein)
- ARL5B (ARF like GTPase 5B)
- SIRT1 (sirtuin 1)
- SIK3 (SIK family kinase 3)
- ABCC3 (ATP binding cassette subfamily C member 3)
- RB1CC1 (RB1 inducible coiled-coil 1)
- TUFT1 (tuftelin 1)
- AHCTF1 (AT-hook containing transcription factor 1)
- CREB5 (cAMP responsive element binding protein 5)
- UBE2E2 (ubiquitin conjugating enzyme E2 E2)
- TSC22D2 (TSC22 domain family member 2)
- LYN (LYN proto-oncogene, Src family tyrosine kinase)
- RNF19A (ring finger protein 19A, RBR E3 ubiquitin protein ligase)
- AZIN1 (antizyme inhibitor 1)
- RAB7A (RAB7A, member RAS oncogene family)
- CPEB4 (cytoplasmic polyadenylation element binding protein 4)
- SRGAP1 (SLIT-ROBO Rho GTPase activating protein 1)
- CNOT4 (CCR4-NOT transcription complex subunit 4)
- SREBF2 (sterol regulatory element binding transcription factor 2)
- S100A8 (S100 calcium binding protein A8)
- ABL2 (ABL proto-oncogene 2, non-receptor tyrosine kinase)
- STK17A (serine/threonine kinase 17a)
- CNST (consortin, connexin sorting protein)
- WAC (WW domain containing adaptor with coiled-coil)
- RAPGEF2 (Rap guanine nucleotide exchange factor 2)
- ELOVL7 (ELOVL fatty acid elongase 7)
- EIF4A2 (eukaryotic translation initiation factor 4A2)
- NEDD9 (neural precursor cell expressed, developmentally down-regulated 9)
- PER1 (period circadian regulator 1)
- IFRD1 (interferon related developmental regulator 1)
- MARK3 (microtubule affinity regulating kinase 3)
- SHB (SH2 domain containing adaptor protein B)

Decreased expression (100):
- ZMYND8 (zinc finger MYND-type containing 8)
- RPL19 (ribosomal protein L19)
- RPL23 (ribosomal protein L23)
- CLTC (clathrin heavy chain)
- HSP90AA1 (heat shock protein 90 alpha family class A member 1)
- GAPDH (glyceraldehyde-3-phosphate dehydrogenase)
- ASPH (aspartate beta-hydroxylase)
- CATSPERB (catsper channel auxiliary subunit beta)
- YWHAB (tyrosine 3-monooxygenase/tryptophan 5-monooxygenase activation protein beta)
- TMEM123 (transmembrane protein 123)
- TRPS1 (transcriptional repressor GATA binding 1)
- SLC38A1 (solute carrier family 38 member 1)
- ENO1 (enolase 1)
- ACTG1 (actin gamma 1)
- HSP90B1 (heat shock protein 90 beta family member 1)
- HSP90AB1 (heat shock protein 90 alpha family class B member 1)
- DSPP (dentin sialophosphoprotein)
- AGAP1 (ArfGAP with GTPase domain, ankyrin repeat and PH domain 1)
- CEP250 (centrosomal protein 250)
- THSD4 (thrombospondin type 1 domain containing 4)
- CANX (calnexin)
- SCD (stearoyl-CoA desaturase)
- LDHA (lactate dehydrogenase A)
- VCP (valosin containing protein)
- MT2A (metallothionein 2A)
- LASP1 (LIM and SH3 protein 1)
- KTN1 (kinectin 1)
- HNRNPA2B1 (heterogeneous nuclear ribonucleoprotein A2/B1)
- PGK1 (phosphoglycerate kinase 1)
- LIMCH1 (LIM and calponin homology domains 1)
- BZW1 (basic leucine zipper and W2 domains 1)
- TMSB4X (thymosin beta 4 X-linked)
- AHNAK (AHNAK nucleoprotein)
- ZNF292 (zinc finger protein 292)
- HSPA5 (heat shock protein family A (Hsp70) member 5)
- FTH1 (ferritin heavy chain 1)
- ENAH (ENAH actin regulator)
- KRT18 (keratin 18)
- CALM1 (calmodulin 1)
- RPL12 (ribosomal protein L12)
- GOLGB1 (golgin B1)
- VAPB (VAMP associated protein B and C)
- LRRFIP1 (LRR binding FLII interacting protein 1)
- DNAH14 (dynein axonemal heavy chain 14)
- ACACA (acetyl-CoA carboxylase alpha)
- PFDN4 (prefoldin subunit 4)
- TPD52 (tumor protein D52)
- SRRM2 (serine/arginine repetitive matrix 2)
- GMDS (GDP-mannose 4,6-dehydratase)
- IGFBP5 (insulin like growth factor binding protein 5)
- PARP14 (poly(ADP-ribose) polymerase family member 14)
- SAMD12 (sterile alpha motif domain containing 12)
- LOC112694756 (uncharaterized LOC112694756)
- ANKRD36C (ankyrin repeat domain 36C)
- CCND1 (cyclin D1)
- PRRC2C (proline rich coiled-coil 2C)
- RIMS2 (regulating synaptic membrane exocytosis 2)
- EXOC4 (exocyst complex component 4)
- CSE1L (chromosome segregation 1 like)
- RAD21 (RAD21 cohesin complex component)
- NDRG1 (N-myc downstream regulated 1)
- ITGA2 (integrin subunit alpha 2)
- CEMIP (cell migration inducing hyaluronidase 1)
- PARP1 (poly(ADP-ribose) polymerase 1)
- ARF1 (ARF GTPase 1)
- ERO1A (endoplasmic reticulum oxidoreductase 1 alpha)
- KRT8 (keratin 8)
- INHBA (inhibin subunit beta A)
- RAI1 (retinoic acid induced 1)
- HSPD1 (heat shock protein family D (Hsp60) member 1)
- SYNE2 (spectrin repeat containing nuclear envelope protein 2)
- PSMD3 (proteasome 26S subunit, non-ATPase 3)
- STAU1 (staufen double-stranded RNA binding protein 1)
- B2M (beta-2-microglobulin)
- SET (SET nuclear proto-oncogene)
- TFPI2 (tissue factor pathway inhibitor 2)
- SLC7A2 (solute carrier family 7 member 2)
- IL1RAPL2 (interleukin 1 receptor accessory protein like 2)
- RAD51B (RAD51 paralog B)
- ARL6IP1 (ARL6 interacting reticulophagy regulator 1)
- ATP8B1 (ATPase phospholipid transporting 8B1)
- TBL1XR1 (TBL1X/Y related 1)
- RARRES1 (retinoic acid receptor responder 1)
- PRKDC (protein kinase, DNA-activated, catalytic subunit)
- PTMA (prothymosin alpha)
- PPDPF (pancreatic progenitor cell differentiation and proliferation factor)
- IMMP2L (inner mitochondrial membrane peptidase subunit 2)
- BPTF (bromodomain PHD finger transcription factor)
- BBX (BBX high mobility group box domain containing)
- RRBP1 (ribosome binding protein 1)
- PABPC1 (poly(A) binding protein cytoplasmic 1)
- ERBB2 (erb-b2 receptor tyrosine kinase 2)
- SP100 (SP100 nuclear body protein)
- SRCIN1 (SRC kinase signaling inhibitor 1)
- LMAN1 (lectin, mannose binding 1)
- STAT1 (signal transducer and activator of transcription 1)
- LPP (LIM domain containing preferred translocation partner in lipoma)
- PRELID2 (PRELI domain containing 2)
- DENND1A (DENN domain containing 1A)
- EGLN3 (egl-9 family hypoxia inducible factor 3)
